# NVP-BHG712_SK-MEL-2

Organism: Homo sapiens
Source: Harmonizome dataset Tahoe Therapeutics Tahoe 100M Perturbation Atlas
Set type: drug perturbation
Association: gene-drug perturbation associations by differential expression of gene following drug perturbation
Measurement: gene expression by RNA-seq

NVP-BHG712 perturbation in SK-MEL-2 cell line (Tahoe Therapeutics)

Increased expression (100):
PABPC1, EEF2, PLEC, MSN, DYNC1H1, TPM3, POTEF, SPTBN1, LOC112694756, FLNA, NOTCH2, WWTR1, CTNNA1, HSP90B1, HSPA5, MYH9, EXT1, RPL3, ACTG1, AKT3, RTN4, GOLGA4, IGF2BP2, NAV2, ANXA5,
CD44, RHOA, PKM, SRRM2, ITGA3, MCL1, SAMD4A, FRMD5, ANKRD1, PRKAR1A, SYNE2, HNRNPA1, EZR, ACTN4, SFTPA2, CLIP4, CALM1, TRIM33, AKAP13, SREBF2, CORO1C, UBC, TXNRD1, HSPA9, SERPINA3,
TIMP2, USP53, TPD52, PCBP2, VMP1, MACF1, TPM4, CHST11, AP2M1, TLN1, ZNF148, NIBAN2, DIAPH1, SPAG9, TOP2A, GPRC5A, ERBIN, CCND1, UBR4, ITGB1, ENO1, NPC1, EIF4H, LEF1, CLIC4,
EEF1A1, SMURF2, ZMIZ1, APLP2, WAC, ACTN1, ANKRD28, TMBIM6, GLG1, CALR, MOSMO, SKIL, FBXL17, SLC2A3, CEP250, EP300, IGFN1, FXR1, FNBP1L, TNKS, ZC3H7B, NFE2L1, TENM1, IL1RAP, RABGEF1

Decreased expression (100):
- LSAMP (limbic system associated membrane protein)
- NLGN1 (neuroligin 1)
- NRG3 (neuregulin 3)
- FRMD4A (FERM domain containing 4A)
- IMMP2L (inner mitochondrial membrane peptidase subunit 2)
- AKAP12 (A-kinase anchoring protein 12)
- FMN1 (formin 1)
- HSP90AA1 (heat shock protein 90 alpha family class A member 1)
- SERPINE2 (serpin family E member 2)
- RBMS3 (RNA binding motif single stranded interacting protein 3)
- CXCL8 (C-X-C motif chemokine ligand 8)
- GBE1 (1,4-alpha-glucan branching enzyme 1)
- TNNC1 (troponin C1, slow skeletal and cardiac type)
- TMSB10 (thymosin beta 10)
- EHBP1 (EH domain binding protein 1)
- TMTC2 (transmembrane O-mannosyltransferase targeting cadherins 2)
- IFI16 (interferon gamma inducible protein 16)
- IFI44L (interferon induced protein 44 like)
- MDGA2 (MAM domain containing glycosylphosphatidylinositol anchor 2)
- PTMA (prothymosin alpha)
- PARP14 (poly(ADP-ribose) polymerase family member 14)
- MSI2 (musashi RNA binding protein 2)
- CADM1 (cell adhesion molecule 1)
- IGFBP3 (insulin like growth factor binding protein 3)
- ST13 (ST13 Hsp70 interacting protein)
- IFI6 (interferon alpha inducible protein 6)
- SP100 (SP100 nuclear body protein)
- SLC39A11 (solute carrier family 39 member 11)
- HLA-B (major histocompatibility complex, class I, B)
- MAGI2 (membrane associated guanylate kinase, WW and PDZ domain containing 2)
- DIAPH2 (diaphanous related formin 2)
- VIM (vimentin)
- KCNQ5 (potassium voltage-gated channel subfamily Q member 5)
- MTHFD1L (methylenetetrahydrofolate dehydrogenase (NADP+ dependent) 1 like)
- TNIK (TRAF2 and NCK interacting kinase)
- RPLP2 (ribosomal protein lateral stalk subunit P2)
- TMEM45A (transmembrane protein 45A)
- RAD51B (RAD51 paralog B)
- ATRX (ATRX chromatin remodeler)
- ATP1B3 (ATPase Na+/K+ transporting subunit beta 3)
- PRAME (PRAME nuclear receptor transcriptional regulator)
- GPHN (gephyrin)
- TANC2 (tetratricopeptide repeat, ankyrin repeat and coiled-coil containing 2)
- FOXP1 (forkhead box P1)
- SUPT3H (SPT3 homolog, SAGA and STAGA complex component)
- BCAS3 (BCAS3 microtubule associated cell migration factor)
- RPS3 (ribosomal protein S3)
- YWHAB (tyrosine 3-monooxygenase/tryptophan 5-monooxygenase activation protein beta)
- DCBLD2 (discoidin, CUB and LCCL domain containing 2)
- TAS2R14 (taste 2 receptor member 14)
- SOX5 (SRY-box transcription factor 5)
- SLC25A37 (solute carrier family 25 member 37)
- AGAP1 (ArfGAP with GTPase domain, ankyrin repeat and PH domain 1)
- CFAP20DC (CFAP20 domain containing)
- COMMD10 (COMM domain containing 10)
- KAZN (kazrin, periplakin interacting protein)
- RPL34 (ribosomal protein L34)
- DDX17 (DEAD-box helicase 17)
- TFDP2 (transcription factor Dp-2)
- MAGI3 (membrane associated guanylate kinase, WW and PDZ domain containing 3)
- ARHGAP5 (Rho GTPase activating protein 5)
- MAML3 (mastermind like transcriptional coactivator 3)
- HSPH1 (heat shock protein family H (Hsp110) member 1)
- MT2A (metallothionein 2A)
- IFIH1 (interferon induced with helicase C domain 1)
- IGF2 (insulin like growth factor 2)
- TENM3 (teneurin transmembrane protein 3)
- NHSL1 (NHS like 1)
- OAS2 (2'-5'-oligoadenylate synthetase 2)
- FGF13 (fibroblast growth factor 13)
- NAMPT (nicotinamide phosphoribosyltransferase)
- ROBO2 (roundabout guidance receptor 2)
- RALY (RALY heterogeneous nuclear ribonucleoprotein)
- TIMP3 (TIMP metallopeptidase inhibitor 3)
- WNT2B (Wnt family member 2B)
- TCF12 (transcription factor 12)
- AFF3 (ALF transcription elongation factor 3)
- PMP22 (peripheral myelin protein 22)
- GNGT1 (G protein subunit gamma transducin 1)
- NPR2 (natriuretic peptide receptor 2)
- RPS27A (ribosomal protein S27a)
- SOX6 (SRY-box transcription factor 6)
- BBX (BBX high mobility group box domain containing)
- TFPI2 (tissue factor pathway inhibitor 2)
- RPL38 (ribosomal protein L38)
- RNF19A (ring finger protein 19A, RBR E3 ubiquitin protein ligase)
- XAF1 (XIAP associated factor 1)
- ARID4B (AT-rich interaction domain 4B)
- RBPJ (recombination signal binding protein for immunoglobulin kappa J region)
- CUL1 (cullin 1)
- EIF5B (eukaryotic translation initiation factor 5B)
- RIGI (RNA sensor RIG-I)
- TBCA (tubulin folding cofactor A)
- ANGPTL4 (angiopoietin like 4)
- ASCC3 (activating signal cointegrator 1 complex subunit 3)
- CBX3 (chromobox 3)
- NFKB1 (nuclear factor kappa B subunit 1)
- IER3 (immediate early response 3)
- WWC1 (WW and C2 domain containing 1)
- TRIM56 (tripartite motif containing 56)
